Organism: Homo sapiens
Source: Enrichr library Sciplex Drug Perturbation Signatures 2025
Set type: genes differentially expressed after treatment with a drug or compound
Resource: https://jaspar.elixir.no/

Up-regulated or higher (499):
PDE10A, H4C8, BCAS3, SCYL2, MARCHF1, SLC16A7, PRELID2, RHOT1, MECOM, ZNF217, SYT1, TTC6, THEM4, ZMYND8, GOLGB1, TULP3, SHTN1, PPP2R5E, CACNB2, PPFIBP1, TFF1, ANKIB1, SCFD1, GLRA3, CLDN3,
PDSS2, FNDC3A, RPL28, SRPK2, ALS2, PPM1D, UBP1, PGCKA1, CALCR, LARP4B, LGALS3, ARRB1, SPTSSB, ANK3, ROCK1, RAPH1, NCKAP5, SIPA1L1, TMED10, NRDC, CAB39, NCOA3, MTA3, PHTF2, RAB1A,
PARP8, SH3RF2, CEP57, NLK, SYNGAP1, EEIG2, CFH, SOX6, CNKSR3, INTS6, PRKCH, R3HDM1, NBEA, LNX1, AKAP13, SREBF2, SFXN1, LPIN1, NAV2, SLK, ROCK2, KYAT1, CPEB2, JMJD1C, BAZ2B,
ADD1, GAB2, ADGRV1, NHSL3, SOS2, KMT2C, UBR1, NFKB1, ARMC9, JAK2, MEF2A, ANKRD23, DRAM1, TBC1D9, ERBB4, KIAA1549, ARHGAP18, PRSS23, WIPF1, MON2, GLCCI1, COPE, PLOD2, DECR1, DNAJC10,
PCDHB16, RPS28, PARP14, STC2, SUPT3H, TMEM260, ATRNL1, BTRC, NMNAT2, CPEB4, UGDH, CD24, VEPH1, FBP1, SLC12A2, HSH2D, DENND5B, INVS, QPRT, TEX14, NR2C2, ADCY1, DST, DCDC2, SQSTM1,
ABCA12, LDLR, PRKCI, MYOF, DSTYK, BAZ1A, RPS18, BMERB1, CAND1, MMAB, ATF7IP2, SGPP1, SPPL2A, SEMA4D, RPS6KA3, PPL, CCN5, FDPS, RUNX1, COX6C, HIP1, MED13L, CSTPP1, PHGDH, HIVEP3,
PTPN21, ZDHHC21, KLHL5, ERGIC1, LMTK2, SSBP2, IDH1, ATP11B, AEBP2, RNF43, MSMO1, OSBPL11, FMN1, IER3, BABAM2, NOS1AP, PPM1B, PGR, SHROOM3, ZC3HAV1, BCL11B, HIBADH, ACSS2, BBS9, WDFY2,
KIAA0319L, TSLIG1, MORF4L2, BRWD3, HMGCLL1, TTC28, UBXN2A, CACNA1D, CUX1, DNASE1, FUT8, DHCR7, APP, NUFIP2, FASTKD1, ARID5B, XRN1, EPB41L1, ATOSA, NEMF, AUTS2, TFF3, DTNA, STOM, DOCK8,
PDCD4, LRRC58, BRAF, IGF1R, TXNRD1, XBP1, LMBRD1, ARHGAP21, TMEM117, PREPL, NR3C1, ATF7IP, OGFR, NUCB2, MYO5B, PTGR1, AP1S3, KANSL1L, LRMDA, PDE8A, TLK2, ROBO1, STARD13, CMYA5, NMD3,
DENND2C, BLNK, COBLL1, CERS6, SAMD4A, BICD1, B4GALT1, CD44, AK1, RIPK2, TNIK, COPB2, GRHL2, MYSM1, HERC4, WWP1, METAP2, SEMA4B, RIGI, SAMD12, FRMD4A, NRAS, DEPTOR, CCDC91, CLIP1,
RNF19A, RAB29, HMGCS1, KAZN, CD47, METTL6, S100A10, ITPR2, RNF150, MKLN1, SEL1L, MYH14, EIF4G3, RTN3, PDE4D, BASP1, PSD3, SLC39A6, MLPH, ZMYM4, PREX1, LMNB2, RAB7A, ARFGEF1, ARSD,
MPP7, CEPT1, PARD3, CFAP97D1, ELOVL6, UNC13B, MGAT4A, NRCAM, ELOVL2, FCHSD2, DIAPH2, CREBRF, FHIT, SPNS1, RHOBTB3, GDE1, FXYD3, AOPEP, NME7, MYO16, KIAA0513, SRGAP1, MPZ, CAMK2D, PHF3,
USP54, ATP2B4, TTC39A, ABAT, MAPK8, PRXL2A, ARMH1, VPS13A, CLU, CDC42BPA, STARD10, SH3RF1, PPM1H, USP6NL, DSCAM, ATXN1, ENPP1, RGS6, DNAH14, HS3ST3A1, CLMN, ATP6V1A, LYPD6B, USP32, CDH18,
TM7SF3, MACC1, NCEH1, KLHL13, OVOL2, MAML2, CPE, FOXP1, TMEM135, H2BC8, ALCAM, NFAT5, ERC1, CTNNA3, NCAM2, SMIM14, SYNE2, FILIP1L, LYRM2, FRY, JUND, RAB10, PPM1E, MALRD1, NCOA1,
SLC26A2, LMNA, ISG20, RPS11, SCAPER, PIP5K1A, TRERF1, LURAP1L, MMP12, CEMIP2, PTMS, ARID4B, UGCG, BCAS1, ZNF292, INTS13, C5AR2, TRIM2, USP48, AVL9, KYNU, PHF21A, KIAA1217, BBX, GALNT3,
CELSR2, RETREG1, AAK1, ARHGAP12, CRYBG1, ERC2, XIAP, BCKDHB, AGTPBP1, SH3BP5, PCDH9, BAG1, CCDC170, ABHD3, SNX6, DYNLL2, IRS1, DHCR24, KIF21A, IFI27, GNGT1, WDR44, CAPN9, ELF3, ATP2C1,
ELOVL5, CBFA2T2, MAPK10, EGFL7, ECPAS, ARTN, ATM, PNISR, PAPSS2, N4BP2L2, ZSWIM6, EXOC6B, MARCHF3, N4BP2L1, PDE3B, CPLANE1, SULT2B1, ARFGEF3, TACC2, ZKSCAN1, VPS8, NPC2, AFF4, FER, SPATA7,
GALK2, HUWE1, ICA1, PRLR, KSR2, LGR4, PPM1K, CHD6, HMCN1, BLTP3B, KRT19, GM2A, MAP2K6, SNX24, SCD, WASHC4, FRAS1, SGCG, FTO, ADGRG6, HDAC8, CEP95, TACSTD2, UST, AKAP9,
ABHD17C, IARS1, PTPN12, MYCBP2, RANBP9, EYA3, ABLIM1, DNAJC6, ELOVL7, IDI1, SVIL, LIMA1, RNF24, KLF12, PRKG1, LRP10, BTBD9, SIAH2, GSTM3, ABCA5, ABHD17B, BCAS4, SLC4A10, PRPF40B, MYL12B,
LYPD6, CRACD, PTPRJ, RIC8B, UBL3, RBM47, DENND1B, EIF2AK3, NRG3, KLHDC10, PARD3B, CD109, OSGIN2, CRIM1, PLCB4, PODXL, PPP1R12B, NSMCE2, EPB41L4A, GOLT1A, NPC1, NAV1, MUC1, H2BC5

Down-regulated or lower (500):
GABPB1, HSP90AA1, GMCL1, RNASE1, TCF7L2, ATP2B1, PTPN1, SDK1, PPP2R3C, RBM25, EEF2, TPI1, TMPRSS4, MRTFA, LIN52, HLCS, MTHFD1L, PPM1G, PPDPF, EP400, UBB, ASPM, LARGE1, SPIDR, GAPDH,
KDM3B, ZCCHC7, DNMT1, IQGAP1, PACS1, JUP, ANLN, DDX42, PPP1R10, AP2M1, NOL10, PKM, CENPB, FOXK2, PDS5A, PRKCE, UNK, NOP58, SMURF1, NUDC, PPP6R3, SLC24A3, PSMB7, CAPRIN1, TRIR,
PA2G4, ARID2, BMPR2, HECW2, CLOCK, POLR1A, PBX3, CELSR1, APBB2, ESR1, NHP2, TMEM87A, STRBP, NOL11, TUBA1B, NCAPG2, ITFG1, TTC3, SERPINA3, ZBTB7A, MAP3K7, PTPRK, COMMD10, CLASP1, TRPS1,
TRAPPC9, FOXK1, DSPP, NFATC2IP, EIF4G1, THRAP3, CTBP2, HNRNPA1, RPL23A, ZFR, TLK1, NALF1, SPAG9, CKAP5, FLNB, PIGL, EIF4B, CENPP, METTL16, EEF1D, TOPBP1, LPCAT1, RPS6KB1, RNF168, CMIP,
RMND5B, IFI6, SHISA9, PSMD5, SMYD3, MLLT10, EYA2, GRB2, PSMA7, IGFBP5, NUP205, GPATCH8, NARS2, METTL2A, SLC19A1, SEPTIN9, KIF11, ARSG, SRPK1, NVL, LDLRAD4, UBE2D2, PPP4R3A, HNRNPA2B1, PLEC,
TANC2, SLC6A4, N4BP3, CTCF, EIF2B3, PITPNA, MGAT5, SLC7A1, WWOX, TPR, RPL27A, SBNO1, TRIO, CXXC5, TMEM164, GNAQ, MROH1, URI1, KRT8, APOD, TM9SF4, ZFAND3, SKA2, GNPDA1, VAV2,
EHBP1, KIAA0232, HNRNPD, RHPN2, SPRED2, MARCHF7, POLA1, MCCC2, POLR2A, CTNND2, ATXN7, ATRX, ADNP, PBX1, HSPB1, PSMD1, TPT1, DOCK1, CLTC, ITGB6, GMDS, ESYT1, RPL13A, CHLSN, YWHAE,
KMT5B, TRAP1, WAPL, MAP4, RMND1, DNM2, PLXNA4, SRGAP2, ABR, ACTR2, MAP3K1, PAN3, WDPCP, CSE1L, ATAD2, NCOA2, TNRC18, ABHD11, GFRA1, ENTPD5, SLC1A5, KDM5B, XRCC5, NUCKS1, FANCI,
LAMA5, MBD4, NRP1, MECP2, ATG7, PRPF6, BMPR1A, EMP2, PFKL, APPBP2, PSMD12, XPO1, LRIF1, PTPRF, TMSB10, CREBBP, QRICH1, AMZ1, PTRH2, LGALS12, S100A11, BMP7, KAT6B, SUMF1, PRRC2C,
RSF1, SET, VTI1A, HSPA9, PDPR, E2F3, UTP20, CCND1, LRIG1, ZRANB3, SFPQ, DNAJC2, SPOP, FZR1, SYTL2, ENO1, RPL12, MCU, INTS2, CENPE, ATAD2B, CSDE1, PRR11, CST3, SKIL,
RPS29, NDUFAF6, SPPL3, PITPNC1, HNRNPU, KIF5B, RNF130, YY1, CSNK2A2, EPB41L5, APRT, ZNF609, ABHD2, SUPT16H, CTNNA1, MED12L, MICAL3, COL18A1, RPS5, RTN4RL1, SLC25A3, HEATR1, EPRS1, KRT18, DDX6,
CRTC1, GSE1, DHTKD1, HM13, SUCLG2, HIF1A, BTAF1, ITGB1, ATXN7L1, GNA14, FLNA, SEMA3C, PRKRIP1, PCSK6, TUBB, RBM4, GIPC1, FANCA, P4HB, EXOC4, PMEPA1, LLGL2, CD63, BDP1, PYGL,
TBL1XR1, CPA6, PRKDC, TMBIM6, BCLAF1, DAAM1, HNRNPF, NCOR2, ITGB4, DCAF1, EPS15L1, ARL15, ACTG1, VPS72, PRPF3, WAC, DIP2C, NPEPPS, MAP4K4, PRPF8, RPS17, PLOD3, KANSL1, GLYR1, GNAS,
PRKAR1B, BRIP1, GREB1, SIN3A, MACF1, GPRC5A, ARHGAP35, SMG1, NRIP1, FAF1, RAB40C, UBE2G2, NDUFS1, INPP4B, NRBP1, BRCA2, NR2F2, ADAMTS19, IDH2, BTBD7, MAML3, ASAP2, NHERF1, TAC4, EZH2,
CDK19, ITPRID2, GALNT6, SENP6, LRPPRC, PPP6R2, VPS13B, NECTIN2, GPHN, CCSER1, RNF216, XXYLT1, TTF2, ODF2, ANKRD28, MFSD12, GART, RPS4X, LCOR, EPHA4, GTF3C4, LPP, SLC35E1, TNPO1, DGKH,
DNAJB6, TUBD1, SCUBE2, KIF20B, PUS7, CALR, CD81, MKI67, ARHGAP11B, PTGES3, LITAF, HNRNPAB, NME1, SMAD3, ANKRD11, CKAP2, ARID1B, KDM2A, ADIPOR2, MBTD1, YWHAB, ATP9A, NEBL, MRPL13, HS6ST3,
PLK2, EVL, XPO4, BRCA1, PABPC1, RSRC1, FANCC, GPATCH2, SLC25A1, JARID2, YWHAZ, NT5C2, EIF4G2, CYBA, RAB11FIP3, SS18L1, CRK, DDX50, UBTF, TAF3, IQANK1, CORO1B, GATA3, DHX9, CAPZB,
ACTN4, SIPA1L2, SOS1, TET2, CELF1, RPN1, HERC2, SF3B1, ZFHX3, DYNC1H1, POTEF, EIF5AL1, SMARCC1, SMIM44, GNB1, THADA, EIF3A, SH3BGRL, GTF2I, SULF2, PARD6B, KANK2, PPP3CA, DLG5, CACNG4,
FUS, WDR20, PSMB5, RAB22A, SIL1, TMEM150C, TIAM1, RPS3, RAD51C, PSMF1, POM121C, CCNT1, BPTF, EIF3B, ARID3A, CUL3, RPS6, THSD4, TCERG1, RANBP17, NUP153, STIP1, TP53, TATDN1, AGO2,
DIAPH1, SETD1B, STIL, HDGFL3, LOC112694756, TANK, HSP90B1, SMG6, VPS53, SAMD1, ECE1, CDV3, MAP3K20, FBXO11, TPM4, SACK1B, SIPA1L3, MAP7, AGAP1, ARHGDIA, GATAD2B, UBE2Z, KMT2A, RPRD1A, SMARCA4

Gene set: MCF7 NINTEDANIB 10UM 24H
